CPC014 NPC 24H-BRD-K05104363-10.0
Homo sapiens, Enrichr library LINCS L1000 Chem Pert

Set type: genes differentially expressed after treatment with a drug or compound
Resource: https://clue.io/

Up-regulated or higher (52):
- ESR1 (estrogen receptor 1)
- SLC3A2 (solute carrier family 3 member 2)
- GJD2 (gap junction protein delta 2)
- TARBP1 (tRNA guanosine 2 -O-methyltransferase TARBP1)
- AVEN (apoptosis and caspase activation inhibitor)
- RFPL2 (ret finger protein like 2)
- P2RY2 (purinergic receptor P2Y2)
- STK10 (serine/threonine kinase 10)
- IL6ST (interleukin 6 cytokine family signal transducer)
- IFT74 (intraflagellar transport 74)
- DDX17 (DEAD-box helicase 17)
- CCDC25 (coiled-coil domain containing 25)
- CORO1A (coronin 1A)
- PIGB (phosphatidylinositol glycan anchor biosynthesis class B)
- FMO2 (flavin containing dimethylaniline monoxygenase 2)
- NRSN2 (neurensin 2)
- IL1R2 (interleukin 1 receptor type 2)
- NFATC4 (nuclear factor of activated T cells 4)
- DLGAP4 (DLG associated protein 4)
- BHMT2 (betaine--homocysteine S-methyltransferase 2)
- RGS5 (regulator of G protein signaling 5)
- AP1M2 (adaptor related protein complex 1 subunit mu 2)
- HADHA (hydroxyacyl-CoA dehydrogenase trifunctional multienzyme complex subunit alpha)
- APMAP (adipocyte plasma membrane associated protein)
- DRAM1 (DNA damage regulated autophagy modulator 1)
- BCLAF1 (BCL2 associated transcription factor 1)
- RPL18 (ribosomal protein L18)
- ACSF2 (acyl-CoA synthetase family member 2)
- IFNA2 (interferon alpha 2)
- HDGFL3 (HDGF like 3)
- RNMT (RNA guanine-7 methyltransferase)
- SGCB (sarcoglycan beta)
- CREB1 (cAMP responsive element binding protein 1)
- CDC14B (cell division cycle 14B)
- EDA2R (ectodysplasin A2 receptor)
- CRIM1 (cysteine rich transmembrane BMP regulator 1)
- ZNHIT3 (zinc finger HIT-type containing 3)
- DPY19L2P2 (DPY19L2 pseudogene 2)
- QTGAL (queuosine-tRNA galactosyltransferase)
- NRTN (neurturin)
- BIRC3 (baculoviral IAP repeat containing 3)
- NALF2 (NALCN channel auxiliary factor 2)
- EML4 (EMAP like 4)
- CHRNA4 (cholinergic receptor nicotinic alpha 4 subunit)
- ZNHIT6 (zinc finger HIT-type containing 6)
- DTNB (dystrobrevin beta)
- PLXNA1 (plexin A1)
- APOE (apolipoprotein E)
- H4C4 (H4 clustered histone 4)
- ANXA11 (annexin A11)
- COPZ2 (coat protein complex I subunit zeta 2)
- DPH5 (diphthamide biosynthesis 5)

Down-regulated or lower (39):
AKT1 ALG12 ALX3 AMACR APOC4 ARL6IP4 ASGR2 ATAD2B BHLHE40 BLCAP CA4 CDKN2D CLTA DCUN1D4 DIPK2B DLGAP1 EDEM2 EPM2AIP1 EPN1 FAM149B1 FAM153A FOXO3 FZD1 GABRA4 H2BC8
HDAC6 HFE HTR3A IGFBP1 KAT7 KCNJ12 KHDRBS3 NALF1 NPM1 NPM3 PRY SLC25A13 UTP25 ZNF821
